Organism: Homo sapiens
Source: Harmonizome dataset LINCS L1000 CMAP Chemical Perturbation Consensus Signatures
Set type: small molecule perturbation
Association: gene-small molecule associations by differential expression of gene following small molecule perturbation
Measurement: gene expression by L1000 assay

Increased expression (1):
- RPS4Y1 (ribosomal protein S4 Y-linked 1)

Set: SA-1919345
